# LJP006 HA1E 24H-A443654-0.37

Organism: Homo sapiens
Source: Enrichr library LINCS L1000 Chem Pert
Set type: genes differentially expressed after treatment with a drug or compound
Resource: https://clue.io/

Up-regulated or higher (187):
RNASE2, COL15A1, AREG, H2BC12L, NR4A2, CDC25A, CCNB1IP1, BIK, GAD1, TFF1, SPON1, INSM1, RNASE6, IER5, PLXNC1, RLF, NID2, AKAP8, ANGPTL2, CHST1, HLA-DPA1, PRDM2, SCGB2A2, ISYNA1, IGKC,
PPP1R10, PELI2, MEF2C, ELMO3, ELANE, CX3CR1, ADIRF, ZNF34, SERPINF1, MYB, FEM1B, CXCL10, CFB, NOP2, CXCL9, CCN3, TICAM1, DNAJB6, HECA, MT1M, FUT4, SCGB2A1, MT1F, IRS2, SYNE3,
PLEKHF2, FCGR1BP, CPT1A, CRABP1, SPRED2, SLC1A3, KLF4, RAP1GAP2, RSL1D1, FAM110B, RTN1, CA2, CD163, SPRY2, PTGER4, LPCAT4, FCER1G, SORBS1, IGHMBP2, DUSP4, SPDEF, ADH1C, DTX4, PPARG, GLUL,
KLK5, DUSP6, SLC6A8, NKG7, CASP1, SPRY4, CSNK2A2, IRF8, RGS16, FCGBP, SCG5, RNF144A, TENT5A, TRIB2, SERPINB2, SSPN, PAK6, LYZ, BCL6, GAL, ADCY1, SEPHS2, ZNF91, RNF138, ELF4,
ANKRD10, CD93, H2BC21, KCNN2, GSDMB, PRKAR2B, MYO5C, AGT, LRP5, GCH1, FLT3, ABCF3, TNFSF4, GPM6B, A2M, PEG3, CA1, CD74, SAT1, SLC30A1, ITGA7, CCL5, DNAJC12, H1-2, EGFL6,
H2BC12, MXRA5, DUSP7, POLG2, S100A8, BAG5, DDX21, OLFML2A, PDE2A, GAB2, ATP2A2, ZZEF1, ADGRF5, PMAIP1, RPL28, INAVA, PRRC2C, AKAP8L, GCLC, TSPAN7, PLAC8, C1orf115, PTCH1, ELOVL4, CCL8,
CYP26B1, SYBU, ZNF264, PPRC1, CXCR4, MAFB, PTPRE, ANKRD11, ARHGEF7, MNDA, CLEC2B, SIRT1, FXYD3, TOB1, IRAK3, TMEM158, PDZD2, FEZ1, RGCC, NID1, HBB, RET, FJX1, NAA16, AHR,
CDK5R1, EREG, SLC38A2, CDC50B, FABP4, GOLGA8H, ASPN, H2BC5, SPRY1, CHERP, TRD, KCNJ2

Down-regulated or lower (147):
- LOX (lysyl oxidase)
- CFLAR (CASP8 and FADD like apoptosis regulator)
- ATP5F1E (ATP synthase F1 subunit epsilon)
- CCL2 (C-C motif chemokine ligand 2)
- CETN3 (centrin 3)
- LEF1 (lymphoid enhancer binding factor 1)
- GLIPR1 (GLI pathogenesis related 1)
- ADAM10 (ADAM metallopeptidase domain 10)
- ACSL1 (acyl-CoA synthetase long chain family member 1)
- MAL (mal, T cell differentiation protein (MAL blood group))
- IL6ST (interleukin 6 cytokine family signal transducer)
- COL1A1 (collagen type I alpha 1 chain)
- PSAT1 (phosphoserine aminotransferase 1)
- RPL38 (ribosomal protein L38)
- SKIC8 (SKI8 subunit of superkiller complex)
- EIF5A (eukaryotic translation initiation factor 5A)
- IGFBP5 (insulin like growth factor binding protein 5)
- HSDL2 (hydroxysteroid dehydrogenase like 2)
- CYP1B1 (cytochrome P450 family 1 subfamily B member 1)
- NEK2 (NIMA related kinase 2)
- APOBEC3B (apolipoprotein B mRNA editing enzyme catalytic subunit 3B)
- RPL27A (ribosomal protein L27a)
- IFT57 (intraflagellar transport 57)
- PSPH (phosphoserine phosphatase)
- STAMBP (STAM binding protein)
- UAP1 (UDP-N-acetylglucosamine pyrophosphorylase 1)
- GYG1 (glycogenin 1)
- PAX8 (paired box 8)
- GALE (UDP-galactose-4-epimerase)
- VAPB (VAMP associated protein B and C)
- DBI (diazepam binding inhibitor, acyl-CoA binding protein)
- ANXA6 (annexin A6)
- WNT5A (Wnt family member 5A)
- ALCAM (activated leukocyte cell adhesion molecule)
- TPM1 (tropomyosin 1)
- PDXK (pyridoxal kinase)
- NEK7 (NIMA related kinase 7)
- AIDA (axin interactor, dorsalization associated)
- COPB2 (coat protein complex I subunit beta 2)
- SCCPDH (saccharopine dehydrogenase (putative))
- DCTD (dCMP deaminase)
- IGFBP4 (insulin like growth factor binding protein 4)
- KYAT3 (kynurenine aminotransferase 3)
- TXN (thioredoxin)
- ELAVL1 (ELAV like RNA binding protein 1)
- ANXA7 (annexin A7)
- PFKP (phosphofructokinase, platelet)
- HDDC2 (HD domain containing 2)
- ENO1 (enolase 1)
- SEC22B (SEC22 homolog B, vesicle trafficking protein)
- MAD2L1 (mitotic arrest deficient 2 like 1)
- AURKA (aurora kinase A)
- MGP (matrix Gla protein)
- RPS11 (ribosomal protein S11)
- CADM1 (cell adhesion molecule 1)
- ABHD2 (abhydrolase domain containing 2, acylglycerol lipase)
- OAS1 (2'-5'-oligoadenylate synthetase 1)
- MX1 (MX dynamin like GTPase 1)
- EPB41L2 (erythrocyte membrane protein band 4.1 like 2)
- VRK1 (VRK serine/threonine kinase 1)
- ATP1B1 (ATPase Na+/K+ transporting subunit beta 1)
- ATF6 (activating transcription factor 6)
- SFRP1 (secreted frizzled related protein 1)
- SPCS3 (signal peptidase complex subunit 3)
- SRSF3 (serine and arginine rich splicing factor 3)
- ELF5 (E74 like ETS transcription factor 5)
- TGFBI (transforming growth factor beta induced)
- BNIP3 (BCL2 interacting protein 3)
- GTF2A2 (general transcription factor IIA subunit 2)
- PIN1 (peptidylprolyl cis/trans isomerase, NIMA-interacting 1)
- AMIGO2 (adhesion molecule with Ig like domain 2)
- COA1 (cytochrome c oxidase assembly factor 1)
- PFN2 (profilin 2)
- SORD (sorbitol dehydrogenase)
- TUBB4B (tubulin beta 4B class IVb)
- CD59 (CD59 molecule (CD59 blood group))
- TUBB3 (tubulin beta 3 class III)
- CCNA2 (cyclin A2)
- ATP6V1D (ATPase H+ transporting V1 subunit D)
- COA3 (cytochrome c oxidase assembly factor 3)
- SERPINE1 (serpin family E member 1)
- HMGCS1 (3-hydroxy-3-methylglutaryl-CoA synthase 1)
- SPARC (secreted protein acidic and cysteine rich)
- NUCKS1 (nuclear casein kinase and cyclin dependent kinase substrate 1)
- BAG2 (BAG cochaperone 2)
- LBR (lamin B receptor)
- ITGB1BP1 (integrin subunit beta 1 binding protein 1)
- PLOD2 (procollagen-lysine,2-oxoglutarate 5-dioxygenase 2)
- HMMR (hyaluronan mediated motility receptor)
- NIT2 (nitrilase family member 2)
- GALNT10 (polypeptide N-acetylgalactosaminyltransferase 10)
- DLGAP5 (DLG associated protein 5)
- SDHC (succinate dehydrogenase complex subunit C)
- ALOX5 (arachidonate 5-lipoxygenase)
- S100A11 (S100 calcium binding protein A11)
- IGFBP3 (insulin like growth factor binding protein 3)
- ODC1 (ornithine decarboxylase 1)
- ABCC4 (ATP binding cassette subfamily C member 4 (PEL blood group))
- FKBP14 (FKBP prolyl isomerase 14)
- PSMG1 (proteasome assembly chaperone 1)
- CDH2 (cadherin 2)
- HAPLN1 (hyaluronan and proteoglycan link protein 1)
- HIGD1A (HIG1 hypoxia inducible domain family member 1A)
- CSRP1 (cysteine and glycine rich protein 1)
- KCNJ15 (potassium inwardly rectifying channel subfamily J member 15)
- ANP32E (acidic nuclear phosphoprotein 32 family member E)
- DYNLT1 (dynein light chain Tctex-type 1)
- RCAN1 (regulator of calcineurin 1)
- CIRBP (cold inducible RNA binding protein)
- P3H2 (prolyl 3-hydroxylase 2)
- CYB5A (cytochrome b5 type A)
- RDX (radixin)
- TXNIP (thioredoxin interacting protein)
- LOXL1 (lysyl oxidase like 1)
- AKAP7 (A-kinase anchoring protein 7)
- RPL37A (ribosomal protein L37a)
- WDR1 (WD repeat domain 1)
- RASA1 (RAS p21 protein activator 1)
- HAS2 (hyaluronan synthase 2)
- CD24 (CD24 molecule)
- ATP5MC1 (ATP synthase membrane subunit c locus 1)
- PEBP1 (phosphatidylethanolamine binding protein 1)
- EPHB2 (EPH receptor B2)
- SYNM (synemin)
- ALOX15B (arachidonate 15-lipoxygenase type B)
- WSB2 (WD repeat and SOCS box containing 2)
- STC1 (stanniocalcin 1)
- UQCRC2 (ubiquinol-cytochrome c reductase core protein 2)
- CLDN3 (claudin 3)
- SUCLG1 (succinate-CoA ligase GDP/ADP-forming subunit alpha)
- TMEM14B (transmembrane protein 14B)
- TAGLN2 (transgelin 2)
- FNDC3B (fibronectin type III domain containing 3B)
- NFATC3 (nuclear factor of activated T cells 3)
- BNIP3L (BCL2 interacting protein 3 like)
- STMN1 (stathmin 1)
- SMAGP (small cell adhesion glycoprotein)
- LRBA (LPS responsive beige-like anchor protein)
- TNC (tenascin C)
- AGA (aspartylglucosaminidase)
- CAST (calpastatin)
- HPF1 (histone PARylation factor 1)
- UFSP2 (UFM1 specific peptidase 2)
- UCHL1 (ubiquitin C-terminal hydrolase L1)
- INSIG1 (insulin induced gene 1)
- FZD7 (frizzled class receptor 7)
- IDH2 (isocitrate dehydrogenase (NADP(+)) 2)
